Gene list: Genes Down-Regulated In HD Markers In Rat TRE Cells GSE12481
Species: Homo sapiens
Database: Enrichr library HDSigDB Human 2021
Study: GSE12481
Set type: gene signatures collected for Huntington's disease research
Resource: https://www.hdinhd.org/

Genes (16):
- CYP26B1 (cytochrome P450 family 26 subfamily B member 1)
- GNG2 (G protein subunit gamma 2)
- HPSE (heparanase)
- IGF1 (insulin like growth factor 1)
- LAMB1 (laminin subunit beta 1)
- MSI2 (musashi RNA binding protein 2)
- NELL1 (neural EGFL like 1)
- NETO2 (neuropilin and tolloid like 2)
- NPY (neuropeptide Y)
- NXPH1 (neurexophilin 1)
- OPN3 (opsin 3)
- PDYN (prodynorphin)
- SERTM1 (serine rich and transmembrane domain containing 1)
- SETD5 (SET domain containing 5)
- SNX7 (sorting nexin 7)
- SST (somatostatin)
